Gene set: BA-02-FS63_10uM
Species: Homo sapiens
Database: Harmonizome dataset NIBR DRUG-seq U2OS MoA Box Gene Expression Profiles
Description: Dose=10uM, (6aR,9R)-N9,N9-diethyl-N7-methyl-N7-phenyl-6,6a,8,9-tetrahydroindolo[4,3-fg]quinoline-7,9(4H)-dicarboxamide (Novartis, 45482794)
Link: https://pubchem.ncbi.nlm.nih.gov/compound/45482794
Set type: drug perturbation
Association: gene-drug perturbation associations by differential expression of gene following drug perturbation
Measurement: gene expression by RNA-seq

Increased expression (6):
RPL31, SERP1, PPDPF, PGP, RHOG, PRRX2
